Nfia Adipogenic Myogenic Ensure GSE130390 3
Mus musculus, Enrichr library RNAseq Automatic GEO Signatures Mouse

Study: GSE130390
Set type: genes differentially expressed between conditions of a GEO RNA-seq study

Up-regulated or higher (250):
5031439G07Rik, Aaas, Aagab, Abcc1, Abhd8, Ablim3, Abtb2, Adam8, Adcy7, Adgra1, Afap1l2, Ahnak2, AI413582, Akr1c18, Akt1, Angpt4, Angptl2, Aprt, Arhgef5, Arl4c, Arl8a, Dok1, Atg9b, Atp6ap1, Basp1,
Bax, Bcl2l1, Bicd2, Bmp8a, Camk1d, Card19, Castor1, Cbr3, Ccdc85b, Cdh2, Celf4, Cep126, Cep170b, Cers5, Ces2f, Cgref1, Chaf1b, Chpf, Cmtm7, Cndp2, Cobll1, Col2a1, Cpox, Cracd, Creg1,
Crlf2, Crtap, Ctsz, Ddit4, Ddit4l, Def6, Dglucy, Dlx2, Dmpk, Dnph1, Dpp7, Ehd3, Elfn1, Epdr1, Ern1, Esd, Espl1, Ets1, Exo1, Fam110a, Fam216a, Fam219a, Fat2, Fbxw9, Fcgbpl1,
Fnip2, Fosl1, Foxc2, Foxf2, Frrs1, Fth1, Fxyd5, Gabarapl1, Galnt2, Gclc, Gja1, Gm21451, Gng10, Got1, Gpx1, Gpx3, Greb1, Gspt2, Gtse1, Gusb, Havcr2, Hes6, Hhipl1, Hmcn2, Homer3,
Hpcal1, Hsp90ab1, Hspa1b, Dap, Ier5l, Ifi30, Ifngr2, Igfbp6, Il15, Il16, Impdh2, Inf2, Irak1, Itgb7, Itpripl2, Jund, Kctd17, Kdr, Kif20a, Kifc5b, Klhl21, Klhl26, Klra4, Lamc2, Lmna,
Loxl3, Loxl4, Lpin3, Lrp10, Lrrc8e, Magee1, Map1s, Mapk8ip1, Mb21d2, Lpcat4, Mdm2, Mex3d, Mfsd6, Mgam, Miga1, Mgat2, Msn, Mt1, Mthfd1l, Mvb12b, Mybbp1a, Mybl2, Myl12a, Myo10, Nanos1,
Ncs1, Ndel1, Nfia, Nhsl3, Niban2, Npdc1, Nt5c, Otud1, Pabpc1, Pax3, Pbdc1, Pcbp4, Pdgfa, Pdxk, Peg12, Pfkp, Pgk1, Pif1, Pik3cd, Pkm, Pkp4, Plcg2, Plcl2, Plec, Plekha5,
Plp2, Plpp2, Plxna1, Prl2c2, Prl2c3, Prr7, Prrg4, Ptgfrn, Ptgr1, Ptp4a3, Ptprj, Ptrh1, Rab11fip5, Raet1e, Rassf1, Recql4, Rhod, Rin1, Rnase4, Rnh1, Robo3, Rom1, Rps27a-ps3, Rps6ka4, Rundc3b,
Sapcd2, Schip1, Sdc1, Selenoh, Selenom, Serpinb6a, Serpine1, Sfrp4, Sgsh, Shc2, Siva1, Slc25a24, Slc35e4, Slc45a4, Slc4a8, Slc6a8, Slfn2, Snx9, Speg, Spire1, Spire2, Spsb4, Srxn1, Stk32b, Stx3,
Syk, Synj2, Syt12, Syt13, Tafa5, Tagln2, Tbc1d2, Tfap4, Tmem121, Tnfrsf12a, Tprn, Trim11, Ttc7, Txnrd1, Uap1l1, Ubqln2, Ugt1a6a, Vars1, Vat1, Wdr44, Wrnip1, Xpo5, Rad51, Zfp503, Zfpm1

Down-regulated or lower (248):
0610030E20Rik, 2510009E07Rik, 6430550D23Rik, A730049H05Rik, Abcc5, Abhd17c, Ablim1, Acaa1a, Acad10, Acad12, Acsf2, Ada, Adam12, Adamts12, Adamts15, Adamts9, Adgrg1, Adgrl2, Afap1, Akr1e1, Aldh6a1, Apcdd1, Arhgap29, Arhgef9, Art3,
As3mt, Asb4, BC023105, BC026585, Bfar, Bmp2k, Brpf3, Btbd1, Btd, C2cd5, Ca13, Cachd1, Cacna1b, Cacna1g, Camk2d, Card6, Casp9, Ccdc62, Ccnl2, Cdadc1, Chad, Chid1, Chst15, Clcn6, Clic4,
Cln3, Clu, Cntd1, Cntfr, Col11a1, Col14a1, Col27a1, Col28a1, Col6a1, Cops3, Crabp1, Cryz, Csad, Csrp2, Ctr9, Cyp51, Czib, Daam1, Dcn, Ddx59, Decr2, Dennd2d, Dennd6a, Dguok, Dhrs9,
Dnajc28, Dnhd1, Dram1, Edrf1, Egfl6, Eif2s3y, Ell2, Elmod2, Elovl7, Enpep, Entpd5, Epas1, Epb41l2, Ermard, Fcgrt, Fdft1, Fzd4, G3bp2, Galr2, Gas2, Gdf5, Glrx, Gm15280, Gm15737, Gm2011,
Gm21742, Gm21748, GM21860, Gm2a, Gm5113, Gm7694, Gmcl1, Gpbp1l1, Gprin3, Gramd2a, Gstm7, H2-DMa, Hacd2, Hacl1, Has2, Hhex, Hmgcr, Hmgcs1, Hoxa10, Hycc1, Idi1, Igf2, Ing4, Itpr1, Ivd,
Jag1, Jarid2, Kctd7, Kyat3, Lacc1, Ldlrad3, Lemd3, Lzts1, Man2a2, Matcap1, Mdp1, Megf10, Mest, Met, Mif4gd, Mkrn2, Mmaa, Mmab, Mmp19, Mob3a, Msmo1, Mxd1, Mylk, Nanog, Napepld,
Ndrg2, Nfib, Ngly1, Nhsl2, Nipsnap2, Nol3, Nr2c1, Nrip1, Nrp1, Nudt13, Oplah, Or2y7, Orc3, Pafah2, Paip2, Pakap, Per3, Pgap1, Phkb, Pigp, Pik3c2b, Pik3r1, Plac9, Plagl1, Ppp1r3b,
Ppp1r3c, Ppp2r3c, Prdm11, Prrg1, Pth1r, Qtman, Rab15, Rad9b, Rasl11b, Rassf2, Rdh12, Reep1, Rexo5, Rhobtb1, Rmdn1, Rnf113a2, RP23-313J14.7, RP24-96N12.4, Rsbn1l, Rtn4rl2, S100b, Scd2, Sema3g, Sema6d, Sh2d3c,
Sh3glb1, Shroom3, Slc1a3, Slc25a22, Slc25a35, Slc31a1, Slc35e2, Slc38a6, Slc4a7, Smc1b, Smpd3, Spry1, Sqor, Stag3, Stard4, Stx12, Stx16, Stx17, Svil, Tbc1d24, Tbkbp1, Tbl2, Tbx5, Tfb2m, Them4,
Tm7sf2, Tmem254, Tnfaip6, Trappc2b, Trim56, Trim68, Tsga10, Tubb2b, Usp48, Utrn, Vps54, Wasf1, Wdr86, Zbtb5, Zcwpw1, Zdhhc9, Pex1, Zfp467, Zfp661, Zfp783, Zfyve26, Zscan21, Zscan26
